Organism: Mus musculus
Source: Enrichr library RNAseq Automatic GEO Signatures Mouse
Set type: genes differentially expressed between conditions of a GEO RNA-seq study

Up-regulated or higher (250):
9930111J21Rik2, Abca3, Abhd2, Ablim1, Actr3-ps, Adam17, Adamts1, Adar, Amotl1, Ano6, Apcs, Apoa4, Apobec1, Apol9a, Arhgef10, Arl13b, Asic5, Atp10d, Atp8a1, B3galnt1, BC017643, BC023105, Bcl2a1a, Bco1, Brca1,
C1rb, C1s2, Capza1-ps1, Casp1, Cbl, Cd93, Chd9, Clec4e, Corin, Crym, Ctsj, Cxcl1, Cxcl16, Cxcl9, Cyp2c39, Cyp46a1, Cyrib, Dab1, Dnajc10, Dnajc12, Dynlt1b, Eeig2, Lbp, Eif1a, Eif3s6-ps4,
Elmo2, Elobl, Eno1b, Enpp4, Ephb4, Fabp4, Fchsd2, Fkbp5, Flna, Fndc3b, G6pdx, Gbp2, Gbp2b, Gbp3, Gbp4, Gbp5, Gbp7, Gbp8, Glo1-ps, Gm10163, Gm11868, Gm13328, Gm13394, Gm13841, Gm14094,
Gm14292, Gm15703, Gm15772, Gm16332, Gm18360, Gm18551, Gm18733, Gm2427, Gm3375, Gm3555, Gm3650, Gm4742, Gm5398, Gm5510, Gm5575, Gm5834, Gm6039, Gm6123, Gm6352, Gm6728, Gm6733, Gm6916, Gm6969, Gm7114, Gm7224,
Gm7809, Gm7889, Gm8036, Gm8210, Gm8420, Gm8494, Gm8615, Gm8752, Gm8918, Gm9673, Gvin-ps6, Gvin2, Gvin4, H2-K2, H2-Q1, H2-Q2, H2-Q4, H2-Q5, H2-T7, H2ac1, H2ac20, Hbegf, Hdac1-ps, Heatr1, Heg1,
Hk2, Hmga1b, Hmox1, Cpd, Icam1, Ifi203, Ifi44, Ifi44l, Ifi47, Ifng, Igsf23, Igtp, Iigp1, Il13ra1, Il1r1, Il1r2, Iqgap1, Irgm1, Irgm2, Kif11, Klf6, Klk1b22, Kpna2rt, Lcn2, Ly6a,
Macf1, Marco, Megf9, Miga1, Mpeg1, Mrgpra2b, Mrpl48-ps, Mrto4-ps2, Msn, Mt1, Mt2, Mtmr7, Myh9, Nfkbiz, Nfxl1, Ngdn, Nlrc5, Nnt, Noct, Nup98, Pacs1, Pam16l, Pcna-ps2, Phf11b, Phf11d,
Phf20, Pim1, Pkm, Plcg2, Plek, Plekha2, Plod3, Pnp, Pold3, Ppihl, Prrc2c, Prxl2b, Psmb8, Psmb9, Ptpn1, Rnps1-ps, RP23-179K7.3, RP24-229E19.1, Rpl3-ps1, Rpl34-ps1, Rps18-ps6, Rps2-ps10, Rps3a2, Rps3a3, Rtp4,
S100a9, Saa4, Sae1, Samhd1, Scara5, Scgb1a1, Scml2, Sema4c, Serinc3, Serpina3f, Serpina3g, Sgip1, Shisa5, Skil, Mup1, Slc38a6, Slc3a1, Sntb2, Sp100, Sp140, Stat1, Stat2, Stat3, Steap4, Susd6,
Tap1, Tap2, Tbc1d23, Tbc1d8, Tdg-ps, Tdg-ps2, Tgtp1, Tgtp2, Tmc5, Tnfaip3, Tnfrsf14, Trim34b, Tuba1a, Uba7, Ube2l6, Ucp2, Uhrf1, Usp18, Uty, Vasp, Vcam1, Vcpkmt, Wdfy1, Yars1, Zbp1

Down-regulated or lower (249):
Zfp125, Sirt5, Gch1, Mup2, Bhlhe40, Plekhb1, Rpl34, Avpi1, Ahcy, Gm16867, Gcsh, Aqp8, Nr2f2, Tmem135, Camk1d, Or5m3b, Magix, Glt1d1, Gstm4, Atg7, Rnaseh2c, Ugt2b35, Mgmt, Kpna2, Ethe1,
Dlgap1, Ciao1, Ndufa13, Mrps5, Rpl26, Aqp11, Mmp15, Paqr7, Syne3, Mup-ps16, Gm4952, Abhd14b, Albfm1, Gm12070, Naxe, Habp4, Gm4956, Slc25a10, Gm5345, Gcdh, Vars2, Prpsap1, Gls2, Abcc6, BC089597,
Miip, Dcaf8, Fbxl21, Echdc3, Zfp467, Mrpl27, Pbx1, Rbpms2, Syt1, Mup9, Clstn3, Gfer, Oit3, Anapc13, Gabbr2, Trim12a, Nfix, Cfhr1, Eepd1, Psmb5, Guk1, Qdpr, Gnpat, Tob1, Trmt2b,
Mrpl35, Rcbtb2, Grcc10, Sfxn2, Shmt2, Hmgcs1, Rpl21, Dhrs4, Tcea3, Tns3, Akr1e1, Retsat, Mrps27, Hal, Mup11, Acox1, Aadac, Mup20, Acsf2, Ppp1r3e, Mup14, Cebpe, Copz2, Rps2, Ugp2,
Gapdhrt, Cyb5r4, Dock8, Cmbl, Ccnf, Hsd17b10, Ccdc30, Ypel5, Isoc2a, Mmab, 4833420G17Rik, Tst, Vwa8, Sytl1, Emc9, Pttg1, Prkd3, Zfand4, Pygl, Fgfrl1, Cib3, Pafah2, Mug7-ps, Akr7a5, Degs1l,
Hmbs, Clns1a, Ttc38, Ndufa6, Rps7, Tmem260, Fig4, Slc6a9, Slc39a11, Rnf152, Srr, Spryd7, Cfhr2, Gclc, Pcbd2, Cenpl, Gask1a, Pex5, Nln, Gadd45gip1, Snap47, Mug2, Amdhd1, Pyurf, Coq2,
Acp1, Mims1, Nmrk1, Tmem134, Cdc14b, Ppdpf, Ubxn1, Arf5, Apol7a, Tiam2, Pigx, Acsl3, Entpd5, Cyp3a13, Nqo2, Tmem254, Arl5a, Cyp4a12b, Lonp2, Perp, Oard1, Gm10600, Zhx2, Pts, Mup12,
Csad, Cfap20, Cyp2c23, Sh3bgrl2, Lyrm7, Dcxr, Bcat2, Mri1, Akr1c14, Mup19, Spata2l, Prkra, Ccl27a, Npr2, Nmnat3, Haao, Tmem63b, Folr2, Gsap, Fez2, Lsm4, Mul1, Tgfbr2, Slco2b1, Zfp982,
Cfap68, Mpst, Fdft1, Slc25a1, Sc5d, Adi1, Lipg, Vamp8, Gstm1, Cyp2c68, Isoc2b, Ugt2b5, Bco2, Aldh3a2, Crot, Adh6-ps1, H2-Q7, Mrto4, Mup-ps12, Mief2, Rbks, Robo1, Dio1, Rps3a1, Zfp874a,
Cyp2r1, Mafb, Chp1, Sil1, Acat3, Eif3j1, Vps41, Hp1bp3, Pop4, Dhrs1, Hdhd2, Olig1, Uqcr11, Casp9, Aldh5a1, Mkrn2os, Ndufa12, Zbtb44, Cars2, Eno1, Adh4, Rfx4, Fxn, Romo1

Gene list: Infected Uninfected Citrobacter Rodentium GSE111097 2
Study: GSE111097
